Down-regulated Genes In CD40L Activated Microglia PMID16182406
Mus musculus, Enrichr library HDSigDB Mouse 2021

Study: PMID:16182406
Set type: gene signatures collected for Huntington's disease research
Resource: https://www.hdinhd.org/

Genes (351):
Abca1, Abi1, Acbd3, Ackr3, Adam9, Afp, Ago2, Ak6, Akap7, Akap9, Amd1, Anapc10, Angpt1, Anp32b, Anxa7, Appbp2, Appl1, Atf1, Atg12, Atg5, Atp1b1, Atp1b3, Atp2b1, Atrx, Aurka,
Azin1, Bcar3, Bccip, Bcor, Bet1, Bhlhe41, Birc2, Bmi1, Bnip3l, Bub1b, C1d, Cab39, Cacybp, Cand1, Casp7, Casp8ap2, Cast, Cbx3, Ccnb1, Ccnc, Ccng1, Ccnh, Cct6a, Cct8, Cd55,
Cdc16, Cdc23, Cdc37l1, Cdc42bpa, Cdc6, Cdk1, Cdk8, Cdkn1b, Cdkn2a, Cebpz, Clk1, Cmc4, Col11a1, Creb1, Creg1, Crem, Cse1l, Ctbp2, Cttn, Cxcl5, Cyfip1, Dipk1a, Dkk1, Dld, Dmd,
Dmtf1, Dnajc2, Dpysl2, Dusp6, Dync1i2, Dynll1, Efemp1, Egf, Egfr, Egr3, Eid1, Eif1ax, Eif3a, Eif3h, Eif3l, Eif4e, Eif4e2, Eif5, Eif5b, Elf2, Elk3, Epor, Erbin, Fas, Fez2,
Fgf2, Fkbp3, Fli1, Foxg1, Fsbp, Fzd7, Gabrr1, Gas1, Gas2, Gca, Ghr, Gja1, Gnai3, Gng10, Gng11, Gng5, Gosr2, Gspt1, Gtf2b, Gtf2e1, Gtse1, Has2, Hdac2, Hdac4, Hgf,
Hltf, Hmga2, Hmgb2, Hmgn1, Hmmr, Hnrnpa2b1, Hspa13, Hspa9, Htatip2, Ifrd1, Igfbp7, Il13ra2, Il1r1, Il6st, Irf2, Itgb8, Kif11, Kif23, Klf4, Kpna3, Lama4, Lamb1, Lamp2, Lepr, Leprot,
Lin7c, Lrrc1, Ltbp1, Ltbp2, Mad2l1, Maff, Map3k4, Mapk6, Mapk9, Mat2b, Mbd2, Mbd4, Med20, Mef2c, Met, Mfap5, Moap1, Mtcp1, Nab1, Ncapg, Nck1, Nckap1, Ndc80, Nectin3, Nek2,
Nfyb, Ngly1, Nid2, Nmi, Npm1, Nr2f1, Nr2f2, Nuak1, Nufip1, Nup107, Nup50, Nxt2, Pbk, Pbp2, Pclaf, Pcmt1, Pcna, Pdcl, Pde3b, Pdhx, Pds5a, Pdzd2, Phyh, Pigk, Plagl1,
Plcb1, Pln, Pms1, Podxl, Poli, Ppard, Ppic, Ppm1a, Ppm1b, Ppp2r5c, Psmc2, Psmc6, Psmd10, Psmd12, Pthlh, Ptn, Ptpn13, Ptpn2, Ptpre, Pttg1, Ptx3, Rad51, Rad51ap1, Rad54b, Ran,
Ranbp9, Rasa1, Rasgrp1, Rb1, Rbbp8, Rbl2, Rbm4, Rbm4b, Rbm8a2, Rcor1, Rfc3, Rfc5, Rgs19, Rgs2, Rhoq, Rin2, Rnf11, Rnf2, Rnf4, Rpl30, Rpp40, Rps10, Rtn1, Rtn4, Sart3,
Sdcbp, Sec22b, Senp6, Septin2, Sgk1, Sh3glb1, Skp2, Slc16a4, Slc2a1, Smad2, Smad4, Smad5, Smarce1, Smc1a, Smc2, Smc3, Smurf2, Snap23, Snrpe, Snrpg, Snw1, Snx2, Snx3, Sorbs1, Sp100,
Sp3, Spry2, Srek1, Sri, St13, Stag1, Stam2, Stat1, Sumo1, Sumo2, Sumo3, Supt7l, Synj1, Synrg, Taf2, Taf4, Tax1bp1, Tbca, Tbk1, Tcf12, Tcf3, Tcf4, Tcp1, Tdg, Tead1,
Tek, Tent4a, Terf1, Tfam, Tfpi, Tgfbr2, Thbd, Tlr3, Tmpo, Tnfaip6, Tnfaip8, Tob1, Tom1l1, Top2a, Top2b, Topbp1, Tpt1, Trim24, Trim9, Trpc3, Trpc4, Tsg101, Tsnax, Tuba1a, Tuba1b,
Uba2, Ube2d1, Ube2k, Ubp1, Ubqln2, Ubr5, Usp4, Usp7, Vamp1, Vamp4, Vapa, Vcam1, Vdac3, Vps26a, Vps35, Vps41, Wasf1, Wasf3, Wasl, Wbp4, Wipf1, Xpot, Xrcc4, Ywhab, Ywhaq,
Zfpm2
